# MCF7 TANESPIMYCIN 1ΜM 24H

Organism: Homo sapiens
Source: Enrichr library Sciplex Drug Perturbation Signatures 2025
Set type: genes differentially expressed after treatment with a drug or compound
Resource: https://jaspar.elixir.no/

Up-regulated or higher (498):
C1QTNF6, LIN7A, SULF1, ANKRD12, BOD1L1, ATRNL1, RALGAPA1, ECE1, GOLGB1, ZKSCAN1, GLG1, KIF20B, RPL18, ADAMTS19, MBTPS1, UBR5, ZNF638, UBXN7, MAN1A1, TRIM33, TCF7L1, CALM2, HMGCS1, NOTCH3, PPM1K,
HSPD1, COPG1, LRRC58, RPL34, FAM174B, TXNRD1, NRAS, ACACB, TBC1D9, EIF2AK1, TNKS2, PRKAR1A, DSCAM, ATP6V1A, ABCC5, ZNF292, SDC4, UBA1, FAM107B, TOR1AIP2, KPNA6, KYNU, FXR1, DNAJB6, NUFIP2,
PERP, ERC1, G2E3, PRPF3, TESK2, PHYKPL, FGF13, TNRC6C, ERBB4, MKLN1, SPPL2A, GNAI2, PTPRF, RALGPS2, HSPH1, ALKBH5, RAPH1, DHX40, H2AC6, XPNPEP3, CCT3, COPE, CYFIP2, KITLG, FAM91A1,
RPS28, WWC3, CCDC159, RSF1, YWHAZ, KMT2A, HP1BP3, SERPINH1, USP34, BASP1, ABHD12, HELZ, AKAP9, FGFR2, KIDINS220, ZMYND8, CTNND1, FOXA1, ITPR2, TACC2, LRPPRC, SEL1L, NR3C1, SRGAP1, APPBP2,
VPS53, BCAS3, KDM5B, APP, CDH18, RRBP1, CCNI, CHD6, NBEA, CCSER1, SFXN1, CLIP1, RPS11, IRS1, TENT2, SCAF11, ERC2, TMBIM6, TLN1, SERINC1, RAB10, KLHL5, LRRFIP1, NUCB2, TTC17,
ZNF37A, OSBPL9, H2AZ2, CHURC1, SEZ6L2, FAM120B, STARD10, AVL9, ERMP1, NRG3, SH3BP5, SCAMP2, SLC38A1, NPNT, SEM1, TCF25, ALDH6A1, GLCCI1, TMEM106B, ATOSA, XIAP, HSPA1A, FGF12, FGFR1OP2, GNAS,
RAD23B, MAN2A1, PODXL, RNF43, GNGT1, TM7SF3, PIP5K1A, SYNJ2BP, CLTC, MYCBP2, PARD3B, XRN1, PHF21A, ARL6IP1, GAN, H3-3B, ENPP1, POM121, SMAD5, AQR, BPTF, DPM1, RANBP9, PRR11, MBOAT7,
ELAPOR1, CCNB1, UBR4, DIP2B, FHIP2A, TMED10, USP47, SNTB2, RSRP1, WDR26, TUG1, SGMS1, SLC12A2, MXD4, RGS6, NVL, DCAF7, BCKDHB, DST, HSP90AA1, TP53, HERC4, TAPBP, NFAT5, MDGA2,
PXDN, TRPS1, PCDH7, DCP2, PABPC1, NDUFS1, PAN3, TSC1, ABCA5, RBM12B, MGAT4A, OGA, ANK3, MAVS, APOLD1, ETFA, ROBO1, COX7A2, BAZ2A, STIP1, DAG1, RPS8, HSP90AB1, SCD, SPOPL,
UBP1, QPRT, ADGRG6, HMGCR, LAMP1, LMNA, SEC24D, BFAR, ERBB3, RBL2, NCKAP5, AURKA, CREBBP, ADI1, GAPDH, NECAB1, ESYT2, CDC50A, ASPM, SEC31A, COPA, BRD8, EEIG2, SSBP2, TMPRSS4,
RAD21, RPL29, MYO6, WAC, MYO5C, PANK3, ZHX2, BIRC6, MYOF, RPL15, SLC43A2, HMMR, QSOX1, CHPT1, STARD13, PHTF2, RBM47, SNRNP200, TENT5A, TPBG, RPS3, MCCC2, HS6ST1, BAZ2B, SIPA1L1,
SERBP1, SLC7A2, AHSA1, EFCAB14, ROCK2, HSPA8, ADNP, NPAS3, GSPT1, LRBA, RPS18, MALRD1, NAALADL2, MTUS1, HIPK2, SRRM2, LTBP1, SOX2, KRCC1, KANTR, SOAT1, RBM25, DNAJA1, LPGAT1, CACNB2,
MORF4L2, RPS2, ITGB4, LAMP2, SHANK2, ATP2A3, GOLGA2, CLU, MTA3, YPEL3, HSP90B1, LIMA1, RPL3, PRKG1, USP9X, PAPOLA, RPS6KB1, RPS15, HDGF, ENSA, SYT1, CTNND2, RPLP1, CASK, NFE2L1,
SRRM1, ARFGEF2, HUWE1, LYN, IDI1, MPP7, MED13L, CCDC47, SETD5, ATP8B2, RPL7A, WWOX, PREX1, PRDX1, MMP16, CAPNS1, EML5, KIF13A, DSPP, PDCD4, COPB1, PTP4A1, ARHGAP35, APLP2, FREM2,
BRAF, XYLT1, HMGB1, SECISBP2L, SPINT1, CSDE1, DCDC2, CCNT1, ARRB1, ANKRD50, STK38, PCDHB16, PAPSS2, RPS27, PHF3, RPL28, CFAP97D1, MAPK10, YME1L1, KDELR1, ATF7IP2, H2BC8, NHSL2, NUCKS1, CAB39L,
MAU2, ATP1B1, HIPK3, S100A14, NCAPD2, UST, NCAM2, TTC3, DHRS2, ITSN2, LYPD6B, SESN3, ATF7IP, EPB41L5, UBE2H, SON, ZNF148, DHCR24, RO60, ZNF407, SLC5A3, BCL2L1, MED13, DIP2C, ZER1,
UBC, PRKD2, PDXDC1, HEATR5A, TRIP11, ALCAM, DNAJC1, WIPF1, RC3H1, PTPN13, FHIT, KIAA0319L, KMT5B, TNRC6B, UTRN, P2RX4, ACTR2, GPATCH2, ATRX, CERS6, DPP8, BCAS1, PDE3B, CSNK2A2, CTNNA3,
RABGAP1, RNF115, SQSTM1, MON2, MTMR4, USP8, FLNA, GPC6, CYB561, SCARB2, DDX23, ERP44, CBX5, STAG2, RFX7, SELENBP1, GRINA, DNAJC13, PDE4D, SNX6, HMCN1, PAWR, XPO1, SMG1, PHACTR2,
DMXL1, SGPP1, KPNA2, LARP4B, SLC39A6, MDM2, DIP2A, CD55, EPHA6, KIAA1217, YY1, RPL37, TRIP12, CCT4, CERT1, SLC26A2, SQLE, HDLBP, ITGAV, ZC3H14, ARHGAP21, CALM1, TPT1, MACROD2, LMBR1,
GRB14, ACSS3, ARID5B, ARL8B, LONP2, NUP160, PSD3, WDR37, MAP3K3, EIF4B, COL12A1, MYO5A, HNRNPUL1, TOP2A, GREB1L, SFTPA2, GAB2, TRIM56, BCAS4, PCYOX1, CENPF, EPHB4, PPM1D

Down-regulated or lower (498):
CA12, CAMSAP1, COBLL1, TMEM63A, DYNC2I2, PTPRE, MIDEAS, SLC7A1, ESR1, FOXK1, GALNT10, NT5C3A, DIDO1, NRCAM, MGAT5, ARSG, HPCAL1, PTRH2, SYTL2, RPS17, THADA, PPM1E, ARID1B, SMAD3, MIS18BP1,
DPH6, MAP3K14, STXBP5, LETMD1, NCAPG2, CD151, ATAD2, BRI3BP, PLXND1, MAPK1IP1L, KRT18, FAF1, GREB1, TCF7L2, NT5C2, EXOC6B, CAMSAP2, SRPK1, EIF2B3, ARID1A, MED12L, PHF14, FBXO11, SLF2, RAB31,
PPP2R5E, RNF168, RBBP6, ISG20L2, IDH2, SLC24A3, RBM14-RBM4, TMEM150C, CSE1L, SCFD2, CRK, VKORC1L1, MAP3K5, AGR2, DAAM1, LCOR, UBE2E2, CCND1, TPM4, PIEZO1, AKAP8L, CHD9, SPTBN2, SRSF4, ZRANB3,
RPL23A, SAPCD2, LSR, GABPB1, FANCI, SIPA1L3, ANKS1B, CLDN7, PCLO, MAST4, NRIP1, ZFHX3, DDAH1, ADAT1, AFG2A, UBL3, PPA1, CNKSR3, LLGL2, TMEM205, TJP2, PACS1, PITPNC1, XBP1, AXIN1,
CDR2, EIF4G3, SOX4, PFKP, MRTFA, APBB2, SMC6, NHERF1, CDK19, NCOR2, PCED1B, ATL2, RAD51B, NRF1, IMMP2L, SEMA3C, GSE1, UGDH, PIK3CB, PHLPP2, NOS1AP, WDPCP, TRIM37, PPM1G, RFWD3,
HAPSTR1, ZNF217, NHSL1, STIL, MKI67, SPTSSB, DENND1A, RBM4, IP6K1, LDLRAD3, DLC1, PLOD3, SCAI, CENPP, DOP1B, IGF1R, SMG6, B4GALT1, XYLB, CLIC4, CSTPP1, CYP1B1, RPRD2, ARL3, PA2G4,
IGFBP5, OSBPL10, TPI1, WWC1, SLCO3A1, EZR, PDXK, MAP2K1, ARB2A, TMPO, KMT2C, ZNRF1, GPHN, KRT80, PRKRIP1, THSD4, CMSS1, NARS2, TSEN54, RRP1B, FGD4, SINHCAF, MAP4K3, LIN52, ATP1A4,
CAMKMT, RAB2A, TOM1L2, DUSP16, RABGAP1L, FAU, MYB, RNGTT, BMPR2, HNRNPF, PRKCE, WDHD1, RGS3, TIAM1, PPP1R12A, DNMT1, ZSWIM6, GATAD2B, LRP1B, SLC25A2, RBPMS, INPP4B, SDK1, FANCC, EHBP1,
NME1, IFI6, GPRC5A, PCCA, PLCB1, BAZ1A, FAM222B, TRAPPC9, UCK2, RANBP17, RPL12, KHDC1, TBC1D5, NEBL, JARID2, NXNL2, MSH2, AMZ1, TGFB2, CA4, GNAQ, AREG, DSTYK, RGS12, STRBP,
TMEM164, EYA2, E2F3, NOP58, MACF1, CELSR1, PDE8A, PRKCH, SETD1B, FANCA, MAML3, AGAP1, TANC2, MYO10, AOPEP, SKA2, MGRN1, ZFAND3, EMP2, PMEPA1, PCNX2, KIAA1671, EVL, FAM120A, NR2F2,
HSPB1, POLR2A, HNRNPU, LDLRAD4, USP32, EML4, SEPTIN11, PPP1CA, ABAT, PARD3, ADISSP, MAP3K20, MB21D2, RTN4, BMP7, NFATC2, SYT12, BRCA1, DTNA, THBS1, RHPN2, CCDC88C, BICRAL, FKBP5, SLC25A24,
VMP1, RNASE12, SUMF1, ADAM15, GMPS, RCOR1, TOPBP1, MROH1, IFI27, EIF5AL1, TUBA1B, BABAM2, FBXW7, VWA8, SLC25A25, HECW2, BCR, TSEN2, DEPDC1B, MTHFD1, MTHFD1L, WDR59, PRKCA, ABHD2, MSI2,
BSG, NOLC1, GFRA1, P4HB, PPM1H, STK10, LARP1B, TBL1XR1, MAPK14, PPP6R2, RAB11FIP1, FLNB, MACROD1, DNMBP, VKORC1, PNKD, ZNRF3, SKIL, SPRED2, CDV3, RMND1, SLC4A7, EXT1, MECOM, TRAF3,
SYNCRIP, MREG, SHISA9, ELOF1, GATA3, KCNK6, RNF24, SEPTIN9, ZNF367, KLHL20, PBX1, SPNS1, SEMA4B, VAV2, PTBP3, FBXO34, FBXL17, PRKAR1B, SLC39A11, TPM1, PTK2, PCLAF, SMARCC1, VTI1A, GNA14,
MYL12A, HACD2, MAGI3, CPA6, CADM1, CACNG4, GNA12, TMTC2, CXXC5, USP37, UBE4B, SH3D19, CAMTA1, SERP1, CNNM2, KAT6B, ELP2, FZR1, METTL8, TOP6BL, SFXN2, PDIA6, DGKH, YWHAE, TSPAN15,
PUS7, TMEM178B, ATP9A, FOXK2, ORAI2, SMURF2, TFF1, FNDC3B, CYRIB, HNRNPC, CNOT10, SULF2, MYBL2, EPS15L1, ADIPOR2, MAP3K1, ARL15, BRCA2, RSU1, TRIO, LY6E, APRT, MYBL1, RNF130, PPP6R3,
FOCAD, TET3, TRIM27, DOCK4, PCBD2, CCDC85B, TBL1X, CAPZB, PBX3, SPIDR, KRT8, TEX2, MGMT, CLSTN2, ANKS1A, NEDD9, ATP5MF, TPD52L1, FMN1, BAZ1B, AKAP1, MAPKAP1, FTSJ3, N4BP3, PTMA,
SIL1, MYH14, SCUBE2, ATP5MC1, HSF1, BRIP1, TMEM120B, ADCY1, PFN1, MCM7, MINK1, RMND5B, NHP2, PPP1R12B, CELSR2, ZFR, NCOA3, CCDC6, CMIP, ETF1, MCU, DTNB, AK1, SERPINA2, DNASE2,
RAP1A, PRKAR2A, GLI3, NHS, SLC25A1, TBC1D16, PRKDC, SASH1, CFAP44, PARD6B, WDR89, ZCCHC7, MLPH, CDT1, NUP210, SMARCA4, NR6A1, KRT19, PARK7, NAV1, SACK1B, CABLES1, UBL4A, FAM193A, EEIG1,
FUT8, ARHGAP26, PFKFB3, SIDT1, IGFBP4, EXOC4, HLCS, DNM2, TMCC1, NSD2, KLF6, TET2, ARPC3, ARMH3, ERN1, ERRFI1, CLDN3, GSN, S100A11, ABL1, PKP4, POTEF, CUX1
